Organism: Homo sapiens
Source: Harmonizome dataset CMAP Signatures of Differentially Expressed Genes for Small Molecules
Set type: small molecule perturbation
Association: gene-small molecule associations by differential expression of gene following small molecule perturbation
Measurement: gene expression by microarray

Increased expression (99):
PDE4DIP, ARHGAP35, AIMP2, GNL1, KCTD2, SRR, SCD5, VPS37C, PITPNM1, PRR7, FZD7, MAP3K14, AVPI1, IFT27, COMMD4, PPARD, SLAMF7, TESK1, DEPDC5, DLG4, CCL23, CACNB2, SIN3B, MYO1C, SUGP1,
CLN5, SGSM2, DGCR8, STK11, RAB17, P2RY6, TMEM259, LRCH4, CYTH4, SIPA1, FAAP100, TNFAIP2, GGCX, TECPR2, SGPL1, TCP11L1, DGAT1, PCCA, STX1A, YIPF2, MLPH, IL27RA, MACF1, ARAP1, CD34,
MCTP2, APC, MINK1, LILRB2, CD1D, KRT8, CACNB1, SNTB2, CDC42, AP3S2, IFI6, LPAR2, ANKZF1, TRAF2, ARL4C, DOK5, DNMBP, NUPR1, ARHGEF3, RPAIN, PTAFR, GPSM3, RIMS3, ZC4H2, TAF1C,
LINC00260, LOC100287590, ANXA2P2, SLC68A1, TJAP1, HSF1, CDC42BPA, ICAM1, SBNO2, PTPRA, EIF2AK1, AIRE, ACOX1, KLHL28, ATP9B, CR1, SCARB2, USB1, LZTS3, ZC3H7B, CLSPN, DSTYK, SIKE1, PCGF2

Decreased expression (99):
ABCA11P, AIRIM, ANAPC10, ANO10, ARHGEF10L, AUH, BMAL2, BPNT2, BRIP1, C5, CASD1, CBS, CD9, CENPC, COMMD10, CPAP, CWF19L1, DDX10, DENND4A, DFFA, DNAAF2, DRAP1, EML4, ENTPD6, EXOC5,
FAR2, GABPA, GUF1, HDAC4, HMGA2, HP, ISOC2, JADE3, KAT2A, KBTBD11, LMAN1, LONRF3, LRCH3, LRP5L, MAGOHB, MCM9, MECR, MGC12488, MXD3, MYC, MYL5, N4BP2L2-IT2, NAA16, NIP7, NUDT6,
ODF2, PCOLCE2, PDK1, PGPEP1, PIM2, PLS1, POLM, POLR3K, PPAN, PRDM13, PRKRIP1, PTCD1, PTDSS2, PTGES2, PTH2R, RNF144A, RPE, RPL39L, RUSF1, SCYL2, SENP2, SERPINB10, SLC25A17, SLC29A3, SLC2A9,
SLC39A14, SOHLH2, TAF4B, TBC1D4, TERT, TGIF2, TLR4, TMEM230, TNNT1, TOLLIP, TRAPPC13, TSEN2, TSPYL2, UBE2W, URGCP, USP36, WDR46, WRN, YIPF1, ZFYVE21, ZHX2, ZNF280D, ZNF37BP, ZNRD2

Set: N6-methyladenosine-1271
